Changes In DNA Methylation In Midbrain Of HD Vs Control GSE72778
Mus musculus, Enrichr library HDSigDB Mouse 2021

Study: GSE72778
Set type: gene signatures collected for Huntington's disease research
Resource: https://www.hdinhd.org/

Genes (50):
Rnf215, Tmc5, Nf1, Gon4l, Sh3bp4, Syngap1, Lhx9, Lhpp, Cripto, Syt8, Lrrc2, Ssb, Ccr6, Sf3b6, Shox2, Pax5, Adam8, Tmem165, Col5a3, Utf1, Zic1, Dyrk4, Myo16, Rock2, Lhx5,
Tmem129, Prkcq, Tal1, Adgrd1, Col9a1, Ryr1, Myof, Jrk, Osr1, Nkd2, Grhl2, Irx1, Dysf, Afg3l2, Atp10a, Pik3r5, Fam43b, Chkb, Tacc3, Polq, Xk, Sh3pxd2a, Pycard, Madd, Rd3
